LJP008 PC3 24H-azacitidine-0.37
Homo sapiens, Enrichr library LINCS L1000 Chem Pert

Set type: genes differentially expressed after treatment with a drug or compound
Resource: https://clue.io/

Up-regulated or higher (78):
AGTR1 ALDH1A1 AREG ASNS ATF3 BHLHE41 BTG1 CDKN1A CFB CHAC1 CHPT1 CXCL1 CXCL10 CXCL2 CXCL3 CXCL8 CXCL9 DAPK1 DDIT4 DSE EIF5A ENPP2 ETS2 FKBP11 FN1
FOXJ3 GBP1 GJA1 GPM6B GPX2 H1-0 HSD17B11 IDO1 IER3 IFI27 IFI44L IGHM KRT6B LCK LCN2 LGALS4 LTF MAPKAPK3 MTHFD2 MX1 NNMT PELI1 PHGDH POU2AF1 PTPRC
RCAN1 RNASE4 RPS11 S100P SCYL3 SDC2 SELENOP SERPINA3 SERPINA5 SERPINB1 SERPINB9 SLC1A4 SLC7A1 SPAG4 SRPRA SSPN STAT1 STC2 TFF1 TGFBI TNFRSF10B TRBC1 TSPAN8 USP22 VDAC1
VTCN1 XBP1 ZFP36L2

Down-regulated or lower (28):
- IARS2 (isoleucyl-tRNA synthetase 2, mitochondrial)
- MTARC2 (mitochondrial amidoxime reducing component 2)
- KIF20A (kinesin family member 20A)
- ESR1 (estrogen receptor 1)
- NR2F1 (nuclear receptor subfamily 2 group F member 1)
- CD9 (CD9 molecule)
- MYOF (myoferlin)
- C1orf115 (chromosome 1 open reading frame 115)
- ATMIN (ATM interactor)
- BNIP3 (BCL2 interacting protein 3)
- GALNT6 (polypeptide N-acetylgalactosaminyltransferase 6)
- CLEC2B (C-type lectin domain family 2 member B)
- PODXL (podocalyxin like)
- OPN3 (opsin 3)
- HPGD (15-hydroxyprostaglandin dehydrogenase)
- NOSIP (nitric oxide synthase interacting protein)
- ACSL3 (acyl-CoA synthetase long chain family member 3)
- LOXL1 (lysyl oxidase like 1)
- WNT5A (Wnt family member 5A)
- AQP3 (aquaporin 3 (Gill blood group))
- EIF5A (eukaryotic translation initiation factor 5A)
- CTSZ (cathepsin Z)
- TOP2A (DNA topoisomerase II alpha)
- SNX10 (sorting nexin 10)
- MGLL (monoglyceride lipase)
- DBI (diazepam binding inhibitor, acyl-CoA binding protein)
- CLDN10 (claudin 10)
- LIPA (lipase A, lysosomal acid type)
